# Dendritic Cultured Psab-Liposomes Liraglutide GSE144348 1

Organism: Homo sapiens
Source: Enrichr library RNAseq Automatic GEO Signatures Human
Set type: genes differentially expressed between conditions of a GEO RNA-seq study

Up-regulated or higher (250):
AANAT, ABCA1, ABCG1, ABITRAM, AC073657.1, AC084219.2, AC090498.1, AC092651.1, AC093838.4, ADAM29, ADSS1, AHRR, AKAP6, AL365202.1, AL645728.1, AMT, ANG, AOC3, ATP8B3, AURKC, BASP1, BLK, BLTP1, BNIP3, BTAF1,
BTN3A1, CA14, CACNA2D2, CCDC150, CCDC152, CCDC174, CCDC59, CCR4, CDH8, CDRT4, CEP95, CFAP107, CFAP221, CFAP36, CFAP92, CHD2, CHML, CIART, CLIP4, CLK4, CNTD1, COG3, CPXM2, CRHBP, CTAGE8,
CTD-2235C13.1, DDIT3, DENND3, DMXL2, DNAH11, DNAJC19P5, DNAJC22, DNHD1, DONSON, DOP1A, DRC7, DTX1, EAF1, EBF1, EEF1A1P1, EEF1A1P4, ELF3, ELP2, EMP1, ENO2, ENPP4, EPX, ERMN, ERO1A, EXOC1,
EXOSC9, FAM53C, FBXO40, FEM1C, FLCN, FRA10AC1, FUT2BP, GIPR, GNRH1, GOLGA2P7, GOLGA8M, GOLGA8N, GOLGA8R, GPATCH2L, GPR82, GSDMB, GUSBP3, HASPIN, HAUS6, HMBOX1, HPS3, HYPK, IAPP, ICAM3, IFI27,
IGSF22, IGSF9, IL1A, IL23A, IRAK2, ITGAE, ITGB7, KCND1, KCNJ14, KDELR3, KREMEN1, LIAS, LONRF1, LOX, LRFN1, LRRC23, LRRC70, MEGF11, METTL5, MITD1, MON2, MSS51, MTSS1, MUC21, MYLIP,
MYO1H, MYSM1, NBPF12, NBPF8, NDRG1, NFASC, NIPSNAP3B, NKD1, NKTR, NPAS2, NPHP3, NPIPA3, NT5M, NUCB2, OASL, ODCP, OFD1, OGA, OTUD6A, P4HA1, PABPC1P3, PAGE2B, PCDHGA8, PDRG1, PITHD1,
PLD6, POFUT2, PPP4R1L, PRKAG2, PRPS1P2, PXT1, PYGM, QPRT, RASA3, RASAL1, RBIS, RBM44, RCN1P2, REM2, REPS2, RICTOR, RIOK3, RNASE4, RNF122, RP11-120K18.3, RP11-159D12.5, RP11-201K10.3, RP11-229P13.2, RP11-234A1.1, RP11-411B6.6,
RP11-437B10.1, RP11-47G11.2, RP11-687F6.4, RP11-726G1.1, RP11-762H8.2, RP13-130D24.1, RP3-454G6.2, RPL17P50, RPS3AP26, RPS3AP6, RSRP1, RUFY2, S100Z, SAXO5, SDC4, SEPTIN7P2, SERPINE2, SFT2D3, SLAMF9, SLC13A5, SLC23A2, SLC26A8, SLC4A1, SLC7A11, SPAG4,
SPATA17, SPATA21, SPRED3, SRSF11, STRC, SV2B, SYF2, SYNM, SYNPO2L, TAMALIN, TBC1D32, TCAP, TCEA1P4, THSD4, THUMPD3, TIGD7, TINCR, TMEM17, TMEM178A, TMEM39A, TMEM71, TMEM8B, TNXB, TRAPPC2B, TRPM8,
TTLL3, TUBA4A, TYRO3, UBA6, WDR53, WDR54, WTAP, ZBTB25, ZBTB43, ZMYM6, ZMYND12, ZNF204P, ZNF222, ZNF267, ZNF350, ZNF430, ZNF441, ZNF442, ZNF483, ZNF556, ZNF595, ZNF841, ZNF875, ZNF93, ZSCAN18

Down-regulated or lower (250):
AARS1, ABCC5, ABCF2, ABHD15, ABHD6, AC018755.18, ACADM, ACMSD, ACO1, ACSM5, ACSS1, ACTRT3, ADGRE2, ADPRH, AKAP1, ALDH5A1, ANKRD29, ANKRD52, ANO5, ANXA9, B3GLCT, BPNT1, BRMS1L, BYSL, CAD,
CARMIL1, CAVIN2, CCDC91, CCDC97, CCN3, CD209, CDC25B, CDK14, CEP19, CHD4, CIITA, CLC, CTDSPL, CYP4F60P, CYP4V2, DACT1, DCTN1, DDIAS, DDR1, DDX28, DENND2B, DENND2D, DEPDC5, DHFR2, DIS3L,
DNAJB12, DNAJC30, DOLK, DTD2, DUSP2, DUXAP2, EARS2, ECE2, EEF1DP3, EEIG1, EIF2AK2, EIF4G1, ELAC2, ELMO1, EMBP1, ENOX2, EOGT, EPAS1, EPM2A, ESR1, EXD2, FAM53B, FAM81A, FAM86C1P, FBXL17,
FJX1, FKBP5, FMC1-LUC7L2, FOSB, FRAT1, FST, GLYR1, GNPNAT1, GOLIM4, GON7, GPATCH4, GRB10, H1-2, H1-4, H2BC12, H2BC12L, H2BC21, H2BC5, HERC6, HFE, HS6ST1, HTR7P1, HYOU1, ICMT, IER2,
IFIT1, IFIT3, IFT80, IGLV1-51, IKBKE, IL36R, IL7, INTS7, INVS, IPO13, ISOC1, ITPRIPL2, JADE2, KAT14, KCNC3, KDM2B, KHK, LACTB2, LARS2, LDAH, LETM1, LRGUK, LRRC46, LRRC63, MAGEF1,
MAP10, MARCHF3, MARS2, MARVELD1, MAVS, MBLAC2, MCM2, MCM3, MCOLN3, METAP1D, MFNG, MICAL2, MINDY1, MLKL, MRTFA, MTCL2, MYLK4, NAA40, NECTIN1, NOP14, OSM, OXCT1, PAOX, PCNA, PDCL3,
PDE3B, PELI3, PGAM5, PIK3CD, PLXNA1, POLR1A, POLR3B, POLR3H, PPIL1, PPM1H, PRDM11, PRH1-PRR4, PRMT6, PSD3, PSEN2, PUDP, PUS7, RAB29, RAB36, RASL11A, RASSF8, RERE, RFXAP, RIC8B, RNASEH1,
RNF125, RNLS, RP1-95L4.4, RP11-108K14.8, RP11-111F5.2, RP11-544M22.13, RP11-568K15.1, RP5-1028K7.3, RRS1, SAE1, SAMHD1, SANBR, SCFD2, SCLY, SELENOP, SENP3-EIF4A1, SEPTIN11, SFXN4, SFXN5, SIGMAR1, SLC12A9, SLC38A7, SLC6A12, SLC7A1, SNCA,
SPATA12, SPATS2L, SPDYE16, SPDYE2, SPDYE6, SPINDOC, SPRYD3, SPTBN5, STAMBPL1, STX3, STXBP1, SUCNR1, TARDBP, TBC1D4, TEX261, TFDP1, THBS2, THTPA, TLR7, TMEM201, TRANK1, TRAPPC14, TREML1, TRGV7, TRPM2,
TTC9, TTLL11, TVP23C-CDRT4, UBFD1, UBIAD1, UCHL1, UHRF1, URB2, USP5, VANGL1, VIL1, WNT5B, XKR3, ZBED3, ZC3H7B, ZDHHC14, ZFP41, ZFP92, ZMYND11, ZNF252P, ZNF618, ZNF69, ZNF711, ZNF804A, ZWINT

Study: GSE144348
